CPC012 VCAP 24H-BRD-K15419449-10.0
Homo sapiens, Enrichr library LINCS L1000 Chem Pert

Set type: genes differentially expressed after treatment with a drug or compound
Resource: https://clue.io/

Up-regulated or higher (20):
NPM1, CDKN1B, SMYD3, CMAS, ARHGAP28, ZNF787, NPM3, ZNF79, KLK8, ABCA5, DLEC1, NOTCH1, ZNHIT2, CA12, ZNHIT3, MLLT11, ATP8B2, KIF15, ERV3-2, ZNHIT6

Down-regulated or lower (18):
CEP57, AFF1, CDK10, MAP2K2, CRB1, RC3H2, BBIP1, IL16, P4HA2, CACNA1I, ADRA1A, HESX1, INVS, INKA2, CCND2, ECEL1, CMA1, ODR4
